Organism: Mus musculus
Source: Enrichr library HDSigDB Mouse 2021
Set type: gene signatures collected for Huntington's disease research
Resource: https://www.hdinhd.org/

Genes (299):
Rpl18, Itgb1, Pik3r1, Vcp, Phox2a, Hspa1l, Ubd, Nos2, Mapk8, Bard1, Tsc22d1, Gstp1, Aldoa, Rhoc, Rad21, Hdac5, Mcam, Lonp1, Egfr, Gadd45a, Calm3, Hdac6, Pxn, Daam1, Map3k3,
Tbk1, Nfkb2, Rnd1, Actn1, Nectin2, Prkca, Gtf2i, Rela, Cand1, Rai1, Crk, Nfkbia, Cul3, Src, Dusp1, Mapk3, Pex14, Grhl2, Gtpbp2, Onecut1, Tubb2b, Bag6, Lrrk2, Vhl, Eef1g,
Flnc, Map3k7, Lnx1, Gja1, Asns, Atf2, Ywhaq, Sirt7, Nectin4, Csrp1, Map3k1, Igfbp6, Rack1, Hadhb, Pclaf, Terf1, Prkcz, Rps2, Syvn1, Gart, Dctn2, Carhsp1, Cxcl10, Prpf40a, Nedd8,
Lats1, Unc119, Irf3, Hspa5, Pno1, Bcl2l1, Plau, Elavl1, Eif1b, Fn1, Ikbkg, Usf1, Cd74, Msn, Nfkb1, Ywhaz, Plcg1, Il7r, Ckap4, Cops6, Ccn1, Ago2, Ncf1, Cdk2, Sirt1,
Cacna1a, Mat2a, Ikbkb, Ctsb, Hmox1, Pola2, Fam219a, Gp1ba, Mvp, Ola1, Stat1, Atf3, Cav1, Igfbp7, Atf6, Akr1b7, Nfe2l2, Vcam1, Cul1, Lrp1, Leo1, Srebf2, Bcl2, Prkdc, Hnf4a,
Tnfrsf10b, Gabarap, Pan2, Hif1a, Acta2, Plin2, Vcl, Itgb5, Arrb2, Bmyc, Rhoq, Itga4, Pinx1, Flnb, Ascc2, Zwint, Rhov, Ier3, Ywhag, Rgs2, Eef1d, Scg2, Apoa1, Rps6, Smad4,
Ikbke, C1qbp, Fos, Eif4ebp1, Grb2, Akt1, Birc2, Prkci, Lgals8, Vim, Inppl1, Krt8, Serpine1, Kpna2, Paqr3, Ddit3, Slc7a11, Rhbdf2, A2m, Syn1, Hdac1, Vasp, Fau, Bbc3, Ttc12,
Srf, Hspa1b, Traf2, Zyx, F2, Sat1, Mmp9, App, Usp2, Tfap2a, Pin1rt1, Mapk14, Myadm, Pafah1b1, Rhoa, Spry2, Bag3, Pmm1, Rai14, Mybpc2, Dync1h1, Tgfbr1, Ezr, Fez2, Clec3b,
Tgif1, Atf7ip, Nr4a1, Smurf2, Cdkn1a, Jun, Ppp1r15a, Mrpl58, Plcd3, Ache, Ptn, Spacdr, Pde6d, Jund, Hsp90ab1, Tagln2, Cop1, Clic1, Isg15, Mapk10, E2f1, Afdn, H2ax, Wnk1, Cops5,
Smarcb1, Rbbp8, Aldh1l2, Fyn, Sqstm1, Kat5, Traf1, Sh2d3c, Ubc, Tial1, Traf6, Bcar1, Cebpb, Eno1b, Srrm2, Plat, Hid1, Usp53, Arhgef2, Sumo2, Ubqln4, Immt, Stat5a, Map1lc3b, Fads3,
Stmn4, Pcna, Adm, Gopc, Arhgdia, Tnfrsf12a, Raf1, Parp1, Tcp1, Tsc1, Ambp, Sgk1, Sele, Hspa9, Ywhae, Tnf, Esr1, Ezh2, Rplp1rt, Rps3, Yy1, Mib2, Chuk, Creb1, Mdm2,
Stbd1, Polr2f, Clu, Smad7, Prkn, G3bp1, Sptan1, Hspa8, Cstb, Gapdhrt2, Usp9x, Tnfrsf1a, Psma3, Acot1, Skp2, Itgav, Egr1, Anxa2, Dnmt3b, Actb, Mapk1, Wwc1, Mlh1, Tsg101

Set: Genes Up-Regulated In Neuro2a Htt25Q-ni Vs Htt72Q-ni Vs Htt72Q-i: Transcriptional Signature 3 PMID28743452
Study: PMID:28743452
